Experiment: CTCF DEPLETION MOUSE GSE11664 CREEDSID GENE 124 UP
Species: Mus musculus (genes given as human orthologs)
Database: ChEA3 benchmark signatures
Content: genes that go up after a single transcription factor is knocked out, knocked down or overexpressed (GEO study)

Genes (260):
MAP2K1, PRKAB1, SUMO2, LRRC47, GAPDH, PSMD14, RNF185, COPS8, CPAP, GPX6, RRAS2, CMAS, ARID1A, SPATS2, PDCL3, ELOVL1, PLRG1, REEP5, VBP1, CENPV, ZFP57, RPL4, FBP1, BOD1, FCGBP,
ETFB, HSPH1, PPM1B, MRPL16, HSPA1B, TIPARP, YWHAH, CNPY2, FLOT1, BIRC3, PABPN1L, RAN, SAP30, ATP1B3, MN1, PRPSAP1, FBXO34, FBXL6, MFSD2A, EIF2B4, FBXO5, CNPY4, TIMM10, ABL2, NPTX2,
PPP1R3D, FLOT2, U2AF1, SPRY1, PSMC5, ISCA1, PSMC3IP, ATP6V0E1, GKAP1, FNTA, PEX7, GSPT2, RGS17, CKB, ATP5MC3, ACAT1, DTD1, MAP3K6, PATL2, IRF1, RHEB, PSMA2, UIMC1, RGS10, CBX2,
ANP32B, EIF2B1, PSMD12, GCAT, FAT1, SLC3A2, HSPA1A, RFX5, LDHB, CHD7, PSMC4, TPI1, PIK3R4, MRPL39, PDCD6, CHTOP, AMPD3, TAF1A, MRPL9, TLR1, NUDT1, NGEF, CARM1, NOBOX, PLK1,
HSPD1, DNAJA1, AHSA2P, TFE3, PSMB5, NUP107, GGA3, BRF2, YTHDF2, FDX1, ARL6IP1, DUSP1, KIF17, PSMA7, SIL1, DNAJB1, GPS1, CCT5, RPL7, CCNA2, RPS27L, DKC1, LRRC8A, COPS4, EXD1,
ECHDC1, HIRIP3, HAUS3, USE1, UBE2E3, TAFA2, USP42, LBR, IGF2BP2, IARS1, SHROOM4, GRN, GLDC, FBXO7, BUD31, PIGO, DUSP14, AVEN, HSPB1, EGLN1, CDCA5, OS9, WDR5, EIF3C, PYGL,
RSL1D1, AVPI1, ORAI1, TRIM32, EIF4H, NXT1, PCNA, SSNA1, PABPN1, DAZAP2, POLR1H, DVL1, GMPR, RNF8, MRPS7, OPRD1, PRDM4, NRBF2, LBX1, CCNO, YEATS4, CGAS, SIRT7, FEN1, DDB2,
SRM, CDR2, AMD1, CPA1, EEF1A1, POLRMT, ZFP41, PTGR1, BMP6, CISD1, UBE2A, PTGES3, MESP2, WRNIP1, EIF4E3, PDPN, NDUFV1, GEMIN7, TTC34, LMO1, PATZ1, NFIL3, ICE1, ADAM17, NUF2,
PHACTR3, WDR82, EMILIN2, PDHX, RPIA, PCBD2, NSMCE2, NABP2, CITED2, NOC4L, NAA30, UCHL1, CEP78, CDK20, GPR180, FRMPD1, EFHD1, IGHG1, FOXO1, RDH10, FBXO15, GIPC2, RPL18A, AKAP12, POP7,
DYNLL1, HMGN3, SPAG1, EVI5, CAMSAP3, SLCO4A1, FA2H, TSC22D1, ZNF483, PDZRN3, BORCS5, HMGB3, INSM1, UQCC5, AADAC, CCNDBP1, LRWD1, MRPS18B, PLA1A, RBM38, SAP30L, SERPINC1, USP46, THAP7, PRC1,
TSLIG3A, TMEM42, USP30, LARP4B, MRPS16, GDF9, AARSD1, PLEKHA8, HGS, GPN2
